Organism: Homo sapiens
Source: Harmonizome dataset LINCS L1000 CMAP Chemical Perturbation Consensus Signatures
Set type: small molecule perturbation
Association: gene-small molecule associations by differential expression of gene following small molecule perturbation
Measurement: gene expression by L1000 assay

Increased expression (44):
GAST, IFNAR1, IGHMBP2, RHOD, PDE7B, VGLL1, CRCT1, TMPRSS4, TRIM16, COPG1, B4GALT1, IL36A, TREH, MYF6, CRYBG2, SYCP1, SLC18A1, UBASH3A, MYLK3, PRAMEF12, SYNPO2L, TBXT, MYOM1, CCL25, ZNF749,
APOBEC2, GNAS, HSPB8, TSHR, AHCYL1, SOHLH2, CLEC16A, ANKRD1, GALNT2, SPACA9, GOLGA2P5, SPTLC1, AUNIP, WFDC1, IQCK, TG, CYP26B1, NKX2-2, TJP2

Decreased expression (60):
- PAFAH1B1 (platelet activating factor acetylhydrolase 1b regulatory subunit 1)
- VPREB3 (V-set pre-B cell surrogate light chain 3)
- MSH6 (mutS homolog 6)
- ARSL (arylsulfatase L)
- MMP12 (matrix metallopeptidase 12)
- TRAF5 (TNF receptor associated factor 5)
- METAP1 (methionyl aminopeptidase 1)
- NOX1 (NADPH oxidase 1)
- BCL2L14 (BCL2 like 14)
- JMJD6 (jumonji domain containing 6, arginine demethylase and lysine hydroxylase)
- YWHAH-AS1 (YWHAH antisense RNA 1)
- ERICH1 (glutamate rich 1)
- SOX10 (SRY-box transcription factor 10)
- AK5 (adenylate kinase 5)
- NUDT13 (nudix hydrolase 13)
- CDH17 (cadherin 17)
- CASP5 (caspase 5)
- LRRC19 (leucine rich repeat containing 19)
- PDE4B (phosphodiesterase 4B)
- KIR2DS4 (killer cell immunoglobulin like receptor, two Ig domains and short cytoplasmic tail 4 (gene/pseudogene))
- CASP6 (caspase 6)
- STEAP1B (STEAP family member 1B)
- GARRE1 (granule associated Rac and RHOG effector 1)
- CYBC1 (cytochrome b-245 chaperone 1)
- S1PR1 (sphingosine-1-phosphate receptor 1)
- HS3ST3A1 (heparan sulfate-glucosamine 3-sulfotransferase 3A1)
- GPRIN2 (G protein regulated inducer of neurite outgrowth 2)
- FSD1 (fibronectin type III and SPRY domain containing 1)
- NHERF4 (NHERF family PDZ scaffold protein 4)
- PLSCR4 (phospholipid scramblase 4)
- NDNF (neuron derived neurotrophic factor)
- EMILIN1 (elastin microfibril interfacer 1)
- TOX3 (TOX high mobility group box family member 3)
- APOBR (apolipoprotein B receptor)
- ZG16 (zymogen granule protein 16)
- LOC283683 (uncharacterized LOC283683)
- CCHCR1 (coiled-coil alpha-helical rod protein 1)
- NHEJ1 (non-homologous end joining factor 1)
- TCL1B (TCL1 family AKT coactivator B)
- ZEB1 (zinc finger E-box binding homeobox 1)
- NAT2 (N-acetyltransferase 2)
- LAMA4 (laminin subunit alpha 4)
- SAP30L-AS1 (SAP30L and GALNT10 antisense RNA 1)
- RIPK1 (receptor interacting serine/threonine kinase 1)
- ABCB1 (ATP binding cassette subfamily B member 1)
- NUSAP1 (nucleolar and spindle associated protein 1)
- ADH5 (alcohol dehydrogenase 5 (class III), chi polypeptide)
- ABI1 (abl interactor 1)
- ANXA13 (annexin A13)
- SLC46A3 (solute carrier family 46 member 3)
- ADAM12 (ADAM metallopeptidase domain 12)
- GREM1 (gremlin 1, DAN family BMP antagonist)
- ANKRD40CL (ANKRD40 C-terminal like)
- RAPGEFL1 (Rap guanine nucleotide exchange factor like 1)
- BATF3 (basic leucine zipper ATF-like transcription factor 3)
- ARID5A (AT-rich interaction domain 5A)
- LTN1 (listerin E3 ubiquitin protein ligase 1)
- TTC19 (tetratricopeptide repeat domain 19)
- PHKG2 (phosphorylase kinase catalytic subunit gamma 2)
- MARCHF3 (membrane associated ring-CH-type finger 3)

Gene set: BRD-K15160697
